Gene set: NAPG
Organism: Homo sapiens
Source: Harmonizome dataset CM4AI KOLF21J CRISPRi Gene Perturbation Atlas
Set type: gene perturbation
Association: gene-gene perturbation associations by differential expression of gene A following perturbation of gene B
Measurement: gene expression by RNA-seq
N-ethylmaleimide-sensitive factor attachment protein, gamma. This gene encodes soluble NSF attachment protein gamma. The soluble NSF attachment proteins (SNAPs) enable N-ethyl-maleimide-sensitive fusion protein (NSF) to bind to target membranes. NSF and SNAPs appear to be general components of the intracellular membrane fusion apparatus, and their action at specific sites of fusion must be controlled by SNAP receptors particular to the membranes being fused. The product of this gene mediates platelet exocytosis and controls the membrane fusion events of this process.[provided by RefSeq, Dec 2008] (NCBI Entrez Gene Database, 8774)

Increased expression (331):
ZDHHC18, VARS2, CUZD1, HSD17B2, TMPRSS2, ANO8, OGN, TNFAIP1, ALDOA, EHHADH, PPM1F, IL10RB, CLIP3, AGRN, SLC13A4, C19orf84, BTK, HGH1, JAK2, WFDC1, C4orf36, H2AC7, H3C11, HES1, PLXNA2,
PPIL3, LNPK, TMEM200B, GCNA, IQANK1, SEPTIN1, PNMA5, VPS11, ZBTB49, GPR3, CLCN7, ZBTB48, PGBD4, SGPP1, HYPK, OCEL1, ITGB1BP2, NCMAP, PIGO, NRXN1, LOX, NDRG4, RETSAT, IPO13, ECSIT,
CHRNE, COLEC11, RXFP1, SYCP2L, CYTIP, SLC25A42, CCDC63, ADAM33, FBLN5, DPPA2, DTX3L, H2BC7, HAUS5, CXCL6, PLSCR4, SLC2A14, ABHD14A, CA13, KCNE1, GPD1L, AGFG2, KCNMB3, SIRT7, PHKG1, VSTM2B,
SHC2, ZNF699, TUBB4A, GHRL, BGLAP, LYVE1, IFI6, FAM90A1, SLC30A1, FABP6, DRG2, SUSD6, CRIP2, CES2, OR52P1, LRRC75B, OPRM1, FKBP7, CAPN3, TRPC5, SP110, DUSP1, DUSP7, HS1BP3, STX1B,
SAXO4, CSGALNACT1, DNAJC30, SDCBP2, YPEL2, BORCS7, TMEM269, H2AC4, ITPRID1, DUSP29, TRMT9B, WASHC1, GARIN5A, CFAP77, FAAP24, PHETA1, ATP23, SARS1, MESD, H1-1, NOSTRIN, PILRA, ALOX5, ESR2, SLC9A2,
RANBP6, HSPB6, FBXW12, NHLRC4, KCNAB1, ADA2, S1PR2, DEPDC4, HCN2, CYB561A3, GOLGA6L9, NCAN, A2M, COG1, GPSM1, ACE2, MGLL, TRIP13, TIMD4, HIVEP1, SOCS2, CP, RBM44, ESRP2, SLC12A7,
PRR15, C1QTNF7, SEMA3B, HHEX, JUN, ZDHHC11B, FHL3, TSLP, TIGD3, JAKMIP1, FJX1, NIPAL2, TMED9, MAMLD1, PCDHGA6, CCDC180, CCDC181, DCDC2B, PLBD2, HDAC10, SYNM, CHRM2, NUTM2E, RHBG, ACSM3,
ZNF473, FUZ, HTR2B, TMCC2, GAMT, CLIC4, IBA57, SMAD6, KCNA6, CDRT15L2, CFAP44, SLC35F4, TMEM254, ZNF213, ADCY10, ATP7A, PPP1R13L, MEPE, ALOX12B, NKAIN2, EVI2B, RAB3GAP1, LPCAT4, ENTPD6, MSMP,
IGSF10, MYLK3, LRRC17, ANKMY1, LRP2, CYP3A5, EPHA3, EPHA8, CHST13, AGAP9, HNMT, MYO15B, PRH1, ATP10A, NADK2, CLIC2, GPRC5A, C16orf54, GSTO2, NRSN2, PM20D1, PTPN5, RUMY1, TMEM220, GPATCH11,
SYTL3, AMPD2, TGM2, DBI, SOX30, CHRDL1, MMACHC, SLC25A28, GLB1L, IQSEC3, KCNK10, OPN1SW, PRCD, MICB, KAT2B, PDGFB, ENC1, GPR153, ZNF804A, SGMS2, UPP2, ARHGEF25, DERL3, HMX2, SMAGP,
DGKI, BTBD18, CD8A, CCDC80, ANKRD9, RPS27, TNS3, RPS29, KRT19, PTPN2, KIAA1143, TRPS1, CINP, ZNF710, ZNF358, NME6, KMT2D, MGAT4B, MAGEH1, CPSF1, THNSL1, MAP3K5, RAB6B, ASGR1, PIBF1,
CCKBR, ZNF555, SHOX, TBC1D10B, ATP6V1C2, ZAN, AMIGO2, ZNF177, ZNF319, PKD1L2, GSAP, FGD5, FAM47E, TAC1, C9orf40, STARD8, MED11, RAB38, CYB561D2, ARHGAP27, ZNF672, ZNF490, BCDIN3D, FAM131B, HEY2,
FDXACB1, HMGCL, NCF2, CHST9, SRSF7, DENND11, WDR6, SRD5A1, RPP38, SEC11C, PSMD1, HOMER1, SERINC5, PDPN, WIPF3, RPSA, VTI1B, MAP2K4, LRRC75A, SFRP1, MRPL1, PRDM15, PIR, MLKL, MBOAT7,
FASTK, ABHD4, ABHD6, LMAN2L, XPOT, TARDBP

Decreased expression (127):
- OSBPL6 (oxysterol binding protein like 6)
- KSR1 (kinase suppressor of ras 1)
- DPP8 (dipeptidyl peptidase 8)
- MCPH1 (microcephalin 1)
- ACVR1B (activin A receptor type 1B)
- ZNF235 (zinc finger protein 235)
- IGDCC4 (immunoglobulin superfamily DCC subclass member 4)
- TMX3 (thioredoxin related transmembrane protein 3)
- NEURL1B (neuralized E3 ubiquitin protein ligase 1B)
- TSPAN18 (tetraspanin 18)
- SRGAP2 (SLIT-ROBO Rho GTPase activating protein 2)
- TTYH3 (tweety family member 3)
- PEX13 (peroxisomal biogenesis factor 13)
- CNOT11 (CCR4-NOT transcription complex subunit 11)
- DBF4B (DBF4B-CDC7 kinase regulatory subunit)
- PYGL (glycogen phosphorylase L)
- KIF24 (kinesin family member 24)
- NAPG (NSF attachment protein gamma)
- CRIPT (CXXC repeat containing interactor of PDZ3 domain)
- MDM4 (MDM4 regulator of p53)
- PRKCE (protein kinase C epsilon)
- GNAO1 (G protein subunit alpha o1)
- ACAD9 (acyl-CoA dehydrogenase family member 9)
- SHCBP1 (SHC binding and spindle associated 1)
- CSTF1 (cleavage stimulation factor subunit 1)
- SWI5 (SWI5 homologous recombination repair protein)
- EXPH5 (exophilin 5)
- KLHL28 (kelch like family member 28)
- ERMP1 (endoplasmic reticulum metallopeptidase 1)
- EBAG9 (estrogen receptor binding site associated antigen 9)
- CHERP (calcium homeostasis endoplasmic reticulum protein)
- PARVB (parvin beta)
- RNF217 (ring finger protein 217)
- B3GLCT (beta 3-glucosyltransferase)
- TUBE1 (tubulin epsilon 1)
- AKAP17A (A-kinase anchoring protein 17A)
- RIMOC1 (RAB7A interacting MON1-CCZ1 complex subunit 1)
- EDC3 (enhancer of mRNA decapping 3)
- SANBR (SANT and BTB domain regulator of CSR)
- FBXW10B (F-box and WD repeat domain containing 10B)
- ENPP1 (ectonucleotide pyrophosphatase/phosphodiesterase 1)
- CARD10 (caspase recruitment domain family member 10)
- POLR2C (RNA polymerase II subunit C)
- ACOX1 (acyl-CoA oxidase 1)
- WDR41 (WD repeat domain 41)
- ZNF627 (zinc finger protein 627)
- COMMD5 (COMM domain containing 5)
- RGMA (repulsive guidance molecule BMP co-receptor a)
- IRGQ (immunity related GTPase Q)
- BAZ1A (bromodomain adjacent to zinc finger domain 1A)
- PLGRKT (plasminogen receptor with a C-terminal lysine)
- AGO4 (argonaute RISC component 4)
- DNAJC25 (DnaJ heat shock protein family (Hsp40) member C25)
- PHRF1 (PHD and ring finger domains 1)
- SEL1L (SEL1L adaptor subunit of SYVN1 ubiquitin ligase)
- EEF2K (eukaryotic elongation factor 2 kinase)
- COQ4 (coenzyme Q4)
- PAAF1 (proteasomal ATPase associated factor 1)
- POFUT3 (protein O-fucosyltransferase 3)
- ZNF682 (zinc finger protein 682)
- ANK3 (ankyrin 3)
- MCOLN2 (mucolipin TRP cation channel 2)
- FDX1 (ferredoxin 1)
- ZNF689 (zinc finger protein 689)
- XYLB (xylulokinase)
- FAM161A (FAM161 centrosomal protein A)
- KCTD1 (potassium channel tetramerization domain containing 1)
- CBX6 (chromobox 6)
- SNX1 (sorting nexin 1)
- CDC73 (cell division cycle 73)
- PDE10A (phosphodiesterase 10A)
- FUOM (fucose mutarotase)
- ZNF525 (zinc finger protein 525)
- KIF21B (kinesin family member 21B)
- KMT2A (lysine methyltransferase 2A)
- PES1 (pescadillo ribosomal biogenesis factor 1)
- PHKA2 (phosphorylase kinase regulatory subunit alpha 2)
- PDZD4 (PDZ domain containing 4)
- RETREG3 (reticulophagy regulator family member 3)
- ETFRF1 (electron transfer flavoprotein regulatory factor 1)
- TXNRD2 (thioredoxin reductase 2)
- DIPK2A (divergent protein kinase domain 2A)
- VMA22 (vacuolar ATPase assembly factor VMA22)
- PGCKA1 (PDCD10 and GCKIII kinases associated 1)
- MFSD8 (major facilitator superfamily domain containing 8)
- FN1 (fibronectin 1)
- PCYT2 (phosphate cytidylyltransferase 2, ethanolamine)
- GAL3ST3 (galactose-3-O-sulfotransferase 3)
- DVL3 (dishevelled segment polarity protein 3)
- KIF26B (kinesin family member 26B)
- TRMU (tRNA mitochondrial 2-thiouridylase)
- PGM2 (phosphoglucomutase 2)
- ARSK (arylsulfatase family member K)
- MDGA2 (MAM domain containing glycosylphosphatidylinositol anchor 2)
- IL27RA (interleukin 27 receptor subunit alpha)
- OSGEPL1 (O-sialoglycoprotein endopeptidase like 1)
- PRMT9 (protein arginine methyltransferase 9)
- CHMP4A (charged multivesicular body protein 4A)
- HDDC3 (HD domain containing 3)
- GCLC (glutamate-cysteine ligase catalytic subunit)
- RNF144A (ring finger protein 144A)
- PNPT1 (polyribonucleotide nucleotidyltransferase 1)
- KATNIP (katanin interacting protein)
- STX18 (syntaxin 18)
- GCHFR (GTP cyclohydrolase I feedback regulator)
- CFAP20 (cilia and flagella associated protein 20)
- SLC50A1 (solute carrier family 50 member 1)
- HJURP (Holliday junction recognition protein)
- CCNI (cyclin I)
- FBXL7 (F-box and leucine rich repeat protein 7)
- WASHC2C (WASH complex subunit 2C)
- CEP120 (centrosomal protein 120)
- NRCAM (neuronal cell adhesion molecule)
- MPC2 (mitochondrial pyruvate carrier 2)
- SESN2 (sestrin 2)
- ITM2A (integral membrane protein 2A)
- FCHO1 (FCH and mu domain containing endocytic adaptor 1)
- DTWD2 (DTW motif tRNA-uridine aminocarboxypropyltransferase 2)
- LRRC20 (leucine rich repeat containing 20)
- FAM107B (family with sequence similarity 107 member B)
- RAB6A (RAB6A, member RAS oncogene family)
- DCAF8 (DDB1 and CUL4 associated factor 8)
- MAPK9 (mitogen-activated protein kinase 9)
- ANKLE2 (ankyrin repeat and LEM domain containing 2)
- SYAP1 (synapse associated protein 1)
- PDIA6 (protein disulfide isomerase family A member 6)
- RAB11FIP2 (RAB11 family interacting protein 2)
